Set: homatropine-1806
Species: Homo sapiens
Database: Harmonizome dataset CMAP Signatures of Differentially Expressed Genes for Small Molecules
Set type: small molecule perturbation
Association: gene-small molecule associations by differential expression of gene following small molecule perturbation
Measurement: gene expression by microarray

Increased expression (98):
- ZNHIT2 (zinc finger HIT-type containing 2)
- SP140L (SP140 like nuclear body protein)
- F2RL1 (F2R like trypsin receptor 1)
- GK (glycerol kinase)
- HSPA4 (heat shock protein family A (Hsp70) member 4)
- PAPOLA (poly(A) polymerase alpha)
- TTC38 (tetratricopeptide repeat domain 38)
- ATP10D (ATPase phospholipid transporting 10D (putative))
- RAD51D (RAD51 paralog D)
- MAT2A (methionine adenosyltransferase 2A)
- KCTD20 (potassium channel tetramerization domain containing 20)
- MCM4 (minichromosome maintenance complex component 4)
- SOS2 (SOS Ras/Rho guanine nucleotide exchange factor 2)
- EGFR (epidermal growth factor receptor)
- NPEPL1 (aminopeptidase like 1)
- KIDINS220 (kinase D interacting substrate 220)
- CPD (carboxypeptidase D)
- KRT33A (keratin 33A)
- NADK (NAD kinase)
- SMC1A (structural maintenance of chromosomes 1A)
- TOR1AIP1 (torsin 1A interacting protein 1)
- NAA80 (N-alpha-acetyltransferase 80, NatH catalytic subunit)
- RAB6A (RAB6A, member RAS oncogene family)
- CASP8 (caspase 8)
- BCL2L1 (BCL2 like 1)
- TREX1 (three prime repair exonuclease 1)
- BMAL1 (basic helix-loop-helix ARNT like 1)
- NNT (nicotinamide nucleotide transhydrogenase)
- ABCB9 (ATP binding cassette subfamily B member 9)
- RPL13P5 (ribosomal protein L13 pseudogene 5)
- SYNJ2 (synaptojanin 2)
- TNKS2 (tankyrase 2)
- DHODH (dihydroorotate dehydrogenase (quinone))
- MVK (mevalonate kinase)
- TRIB2 (tribbles pseudokinase 2)
- ASPSCR1 (ASPSCR1 tether for SLC2A4, UBX domain containing)
- ABCC3 (ATP binding cassette subfamily C member 3)
- NEK2 (NIMA related kinase 2)
- PGAP1 (post-GPI attachment to proteins inositol deacylase 1)
- GSTM4 (glutathione S-transferase mu 4)
- FCF1 (FCF1 rRNA-processing protein)
- ASPH (aspartate beta-hydroxylase)
- PLAGL2 (PLAG1 like zinc finger 2)
- ZNF43 (zinc finger protein 43)
- ZNF286A (zinc finger protein 286A)
- APOL6 (apolipoprotein L6)
- ITGA6 (integrin subunit alpha 6)
- OAZ3 (ornithine decarboxylase antizyme 3)
- FH (fumarate hydratase)
- MET (MET proto-oncogene, receptor tyrosine kinase)
- MAP3K9 (mitogen-activated protein kinase kinase kinase 9)
- SFTPB (surfactant protein B)
- HP1BP3 (heterochromatin protein 1 binding protein 3)
- KLHL9 (kelch like family member 9)
- MFN1 (mitofusin 1)
- INO80B (INO80 complex subunit B)
- SRPK1 (SRSF protein kinase 1)
- CTNND2 (catenin delta 2)
- ZNF710 (zinc finger protein 710)
- DBT (dihydrolipoamide branched chain transacylase E2)
- PTPN11 (protein tyrosine phosphatase non-receptor type 11)
- TMEM63A (transmembrane protein 63A)
- PPP3R1 (protein phosphatase 3 regulatory subunit B, alpha)
- HMOX2 (heme oxygenase 2)
- LMAN1 (lectin, mannose binding 1)
- JAK2 (Janus kinase 2)
- DEDD (death effector domain containing)
- TAF13 (TATA-box binding protein associated factor 13)
- RDX (radixin)
- KIAA1549L (KIAA1549 like)
- ARFIP1 (ARF interacting protein 1)
- NR2F6 (nuclear receptor subfamily 2 group F member 6)
- FLOT1 (flotillin 1)
- CDC73 (cell division cycle 73)
- SRPRA (SRP receptor subunit alpha)
- MAPK14 (mitogen-activated protein kinase 14)
- EPB41L2 (erythrocyte membrane protein band 4.1 like 2)
- RHOBTB3 (Rho related BTB domain containing 3)
- USP10 (ubiquitin specific peptidase 10)
- SKP2 (S-phase kinase associated protein 2)
- TMED2 (transmembrane p24 trafficking protein 2)
- KDM6A (lysine demethylase 6A)
- STK17A (serine/threonine kinase 17a)
- LYPD3 (LY6/PLAUR domain containing 3)
- MED12 (mediator complex subunit 12)
- BLVRA (biliverdin reductase A)
- AAAS (aladin WD repeat nucleoporin)
- HOOK1 (hook microtubule tethering protein 1)
- VDR (vitamin D receptor)
- PSAT1 (phosphoserine aminotransferase 1)
- IKBKB (inhibitor of nuclear factor kappa B kinase subunit beta)
- IL1RAP (interleukin 1 receptor accessory protein)
- PAFAH2 (platelet activating factor acetylhydrolase 2)
- MEF2D (myocyte enhancer factor 2D)
- NPAS2 (neuronal PAS domain protein 2)
- LRRC61 (leucine rich repeat containing 61)
- TAP2 (transporter 2, ATP binding cassette subfamily B member)
- RBL2 (RB transcriptional corepressor like 2)

Decreased expression (99):
- RBL1 (RB transcriptional corepressor like 1)
- DUSP8 (dual specificity phosphatase 8)
- KLHL3 (kelch like family member 3)
- IFI6 (interferon alpha inducible protein 6)
- GLDC (glycine decarboxylase)
- TOR3A (torsin family 3 member A)
- TRAPPC6A (trafficking protein particle complex subunit 6A)
- FAAP100 (FA core complex associated protein 100)
- LRRC37A2 (leucine rich repeat containing 37 member A2)
- SIRT2 (sirtuin 2)
- TSKU (tsukushi, small leucine rich proteoglycan)
- IL4R (interleukin 4 receptor)
- CNPY3 (canopy FGF signaling regulator 3)
- CFAP44 (cilia and flagella associated protein 44)
- EIF5A2 (eukaryotic translation initiation factor 5A2)
- RPGR (retinitis pigmentosa GTPase regulator)
- TNFRSF14 (TNF receptor superfamily member 14)
- TAGLN3 (transgelin 3)
- ZNF350 (zinc finger protein 350)
- KYAT1 (kynurenine aminotransferase 1)
- KDM7A (lysine demethylase 7A)
- METTL2B (methyltransferase 2B, tRNA N3-cytidine)
- PPCDC (phosphopantothenoylcysteine decarboxylase)
- BCAS3 (BCAS3 microtubule associated cell migration factor)
- DEPDC1 (DEP domain containing 1)
- TSC22D4 (TSC22 domain family member 4)
- TMEM184C (transmembrane protein 184C)
- AKIP1 (A-kinase interacting protein 1)
- H2AC11 (H2A clustered histone 11)
- TMC7 (transmembrane channel like 7)
- SLC2A6 (solute carrier family 2 member 6)
- SLC25A23 (solute carrier family 25 member 23)
- ZNF767P (zinc finger family member 767, pseudogene)
- STK16 (serine/threonine kinase 16)
- HOXB5 (homeobox B5)
- MCMBP (minichromosome maintenance complex binding protein)
- SFMBT1 (Scm like with four mbt domains 1)
- CMKLR2 (chemerin chemokine-like receptor 2)
- TBC1D12 (TBC1 domain family member 12)
- TMOD3 (tropomodulin 3)
- BBS7 (Bardet-Biedl syndrome 7)
- PCSK7 (proprotein convertase subtilisin/kexin type 7)
- IL32 (interleukin 32)
- LOC100127972
- FKBPL (FKBP prolyl isomerase like)
- POLR1G (RNA polymerase I subunit G)
- STEEP1 (STING1 ER exit protein 1)
- CALCOCO1 (calcium binding and coiled-coil domain 1)
- LSM6 (LSM6 homolog, U6 small nuclear RNA and mRNA degradation associated)
- CCP110 (centriolar coiled-coil protein 110)
- ALG12 (ALG12 alpha-1,6-mannosyltransferase)
- IL17RA (interleukin 17 receptor A)
- OR7E47P (olfactory receptor family 7 subfamily E member 47 pseudogene)
- MNX1 (motor neuron and pancreas homeobox 1)
- HLX (H2.0 like homeobox)
- BOLA1 (bolA family member 1)
- MMP13 (matrix metallopeptidase 13)
- MTHFD2L (methylenetetrahydrofolate dehydrogenase (NADP+ dependent) 2 like)
- DET1 (DET1 partner of COP1 E3 ubiquitin ligase)
- MRPL52 (mitochondrial ribosomal protein L52)
- RNF2 (ring finger protein 2)
- IMPACT (impact RWD domain protein)
- PCBP4 (poly(rC) binding protein 4)
- CCDC85C (coiled-coil domain containing 85C)
- ARSJ (arylsulfatase family member J)
- PPBP (pro-platelet basic protein)
- DHRS9 (dehydrogenase/reductase 9)
- TNFSF13 (TNF superfamily member 13)
- CEP97 (centrosomal protein 97)
- EN2 (engrailed homeobox 2)
- HOXC4 (homeobox C4)
- CLSPN (claspin)
- NUP62CL (nucleoporin 62 C-terminal like)
- EDN1 (endothelin 1)
- LOC100272216
- TRMT2A (tRNA methyltransferase 2A)
- SPATA2L (spermatogenesis associated 2 like)
- SCAMP4 (secretory carrier membrane protein 4)
- ZNF444 (zinc finger protein 444)
- OGFRL1 (opioid growth factor receptor like 1)
- MGC12488
- AFAP1 (actin filament associated protein 1)
- C1R (complement C1r)
- CUEDC1 (CUE domain containing 1)
- FBXW12 (F-box and WD repeat domain containing 12)
- SNHG20 (small nucleolar RNA host gene 20)
- RNF31 (ring finger protein 31)
- EFNB1 (ephrin B1)
- CHMP6 (charged multivesicular body protein 6)
- RUSF1 (RUS family member 1)
- CLN6 (CLN6 transmembrane ER protein)
- SUPT5H (SPT5 homolog, DSIF elongation factor subunit)
- LIMS2 (LIM zinc finger domain containing 2)
- ITGB2 (integrin subunit beta 2)
- FUZ (fuzzy planar cell polarity protein)
- DZANK1 (double zinc ribbon and ankyrin repeat domains 1)
- TMEM40 (transmembrane protein 40)
- TOM1 (target of myb1 membrane trafficking protein)
- H3C2 (H3 clustered histone 2)
